7-Hydroxystaurosporine
Homo sapiens, Enrichr library LINCS L1000 Chem Pert Consensus Sigs

Set type: genes differentially expressed after treatment with a drug or compound
Resource: https://maayanlab.cloud/sigcom-lincs/#/Download

Up-regulated or higher (248):
MGAT4B, GRINA, C3, POLR2E, IRAK3, PIK3IP1, LMNA, KLF6, ANPEP, GPX4, KLK10, HMGCR, SHISAL1, FADS3, PABPC4, FOXM1, CLIP2, TMEM97, IDI1, PIEZO1, ANXA4, TTC39A, CDK2, EHD2, LSS,
SGK1, EIF4EBP1, ACKR3, CBS, PLXNA1, FLII, TGFB1, MT1E, PKP2, TPSAB1, LGALS4, AHNAK2, FASN, VNN1, RRAGC, NCK1, SC5D, CHI3L1, RAB3B, PTGER2, DHCR7, RAB13, FKBP5, BCAM, EIF2S3,
SLC38A1, SCD, RRAD, IGF2BP3, VAT1, E2F2, BAX, GPNMB, EPS8L1, PER1, ILK, GAL, CCDC92, LGALS1, CTBP2, ALB, MT1HL1, CTSD, AOX1, FTH1, PRELP, TAGLN2, SYNE2, TUBA4A, KLF7,
FZD5, KLK11, SWAP70, S100A8, RAB32, EFEMP1, GADD45A, SLC43A3, FOXN3, AEBP1, CDV3, ATP5MC2, SCNN1A, NXN, SLC75A1, BTG1, PRPF4, HNRNPA1, HECTD3, GNAS, MT1H, S100A10, PPP1R3C, S100A6, FXYD2,
FOXD1, TMBIM1, ZFP36L2, DAXX, PRG2, TM7SF3, LDLR, CLC, TPP1, CAPG, GAS6, TP53I3, TUBA1A, CDKN1A, DRAM1, TRIB3, PXDN, CAV1, NCF2, ARHGAP22, MAP7, KANK1, DHCR24, S100A14, EBP,
PPL, NPDC1, GNPDA1, TMT1A, NNMT, NFKBIA, UBE2L6, SLCO4C1, HSPG2, CTNND1, OPTN, PLP2, PXN, NOAZFP, GLUL, SQSTM1, CRYBG1, MSMO1, THEMIS2, VEGFB, INSIG1, RFTN1, GAS1, DCTN2, RFNG,
BCKDK, TIMP1, CAMKK2, FDFT1, OSBPL1A, PNPLA3, CDH13, UAP1L1, IRAK1, NPC2, IRS2, SERPINF1, MFAP5, SREBF2, AHNAK, SHMT1, CPSF4, KCTD12, TRIP6, ITGA5, SNCA, AURKB, PLXNB2, CHP1, TCF7L1,
PARP2, GREM1, IPO13, RAB29, HACD1, TXNIP, SORBS3, PAPSS2, FDPS, SLC25A1, DPP4, MDFIC, KIAA0930, HMGCS1, TMEM176A, PCBP2, PPOX, SFXN3, SQLE, SF3A2, NSDHL, BMP2, DUSP3, SIRPA, IFNAR1,
CSF2RB, HOOK2, EIF5A, HMOX1, TNNT1, VAC14, APH1A, SLC12A7, CYP51A1, FADS1, FLOT2, LTBP2, YBX3, ACAT2, NUPR1, ACLY, MGLL, TSC22D3, ARMCX1, GPX3, SOD2, TRIP10, BLNK, CYB5A, DEPP1,
MELK, TIMM22, MMP10, IL32, LPIN1, PLAAT3, DPYSL2, STX4, VCAM1, QPRT, CYP4B1, THAP11, TNIP1, PYCARD, HS1BP3, RBPMS, PLEKHM1, TPSB2, TRIM29, TSPO, TNS1, CYB5R3, PAN2

Down-regulated or lower (247):
DMAC2L, IL1B, CCNA1, CXCL8, ABCG2, ALG8, CEP76, SPRR2B, PDK3, FHL2, NR4A2, TFAP2C, RNF167, EGR4, DLG1, SNAPC1, FUT8, CCL4, ALDH1A3, FAIM2, SMURF2, ISG15, NDUFB5, TRIM38, ASPH,
TACSTD2, DUSP5, IER3, LRRC17, BTN3A2, F3, PTPRD, GAD1, IFI27, CEMIP2, CD2, ETNK1, SACS, P4HA2, IFI6, MRPS33, LEF1, OAS2, WIF1, ECD, POLB, CDK19, IFI44, ZNF652, ABHD3,
IGFBP5, NXT2, HERC5, DKK1, DNAJC15, AKAP7, ALDH1A2, GPM6B, AASDHPPT, GNG10, KCNJ2, SUB1, STEAP1, SLC7A11, NRN1, TMEM87A, FOXC1, PTCH1, MAP2K6, ADRB2, MICU2, IFIT1, GLRX, CCNE2, RCN2,
ACTR3B, COQ10B, PRF1, APOBEC3G, GCLC, UAP1, HSD17B11, PHLDA1, TMEM100, KIF3B, DNAJC12, F13A1, TXNDC15, SAR1B, MCM9, ARL5A, FCGBP, S100A7, TENT5C, GADD45B, NES, SOX9, GALNT7, SERINC5, UBE3C,
PNO1, BAG2, NELL2, SPINK2, PLEKHB1, NDN, SCRG1, ITM2A, EPB41L2, SKP1, ALG6, NRIP3, ATP1B1, BCHE, AHI1, VWA8, PEX2, IER2, CHCHD7, NEK7, IFT25, TSPAN13, TCIM, RHOBTB3, SDHAF3,
CADM1, GLG1, SATB2, FOSL1, MGP, DHRS11, GRIA2, AGA, DIO2, RBP1, HBEGF, RGS4, CALU, RNF6, CHST11, NAV3, CDC50A, ETV5, ENPP4, CHI3L2, PIGK, CCN1, BCL10, NPTN, APOO,
IFI44L, ALDH5A1, FKBP11, JARID2, HSPA1A, FNDC3A, EPHA4, MSX1, ITM2C, TPRKB, ASF1A, MPHOSPH8, PTPRN2, POLG2, IDH3A, MATN2, SFN, SSX1, PCDH9, TMEM168, SLC30A1, TGFBI, PSAT1, ITGA4, OGFOD3,
PLAUR, GALNT1, ETV1, TFF3, EXTL2, ARPP21, S100B, HES1, LIF, AIM2, GPRC5A, SMCHD1, NUP58, PTS, CHSY1, NKX3-1, SSX2IP, DRC9, SLC25A37, ITGAE, RSAD2, TMEM45A, ERGIC2, RPS6KA5, SERPINI1,
RRM2, NTRK2, DUSP6, DNAJB1, DNM3, EGR3, EPCAM, PIGB, ECI2, EZH2, TSC22D2, TBX3, COCH, SCD5, HEPH, MYCBP, RXYLT1, ACSL5, SEH1L, DUSP2, CTSH, CYP26B1, VLDLR, GZMA, AKR1B10,
BAG3, GLCE, EGR2, PLCB1, PLAT, IL2RB, SLC26A2, CTSC, LOXL2, HLTF, PMEPA1, YRDC, ADM, PLP1, MAN2A1, IFNG, S100P, CHD9, DPY19L1, FGF13, PRKCB, SPARCL1
